# Citalopram (hydrobromide)_A-172

Organism: Homo sapiens
Source: Harmonizome dataset Tahoe Therapeutics Tahoe 100M Perturbation Atlas
Set type: drug perturbation
Association: gene-drug perturbation associations by differential expression of gene following drug perturbation
Measurement: gene expression by RNA-seq

Citalopram (hydrobromide) perturbation in A-172 cell line (Tahoe Therapeutics)

Increased expression (100):
IGFBP3, CDH13, KCNMA1, TRIO, ABCA1, COL5A1, SLC39A11, NAV1, ADAMTS6, PODXL, AKAP12, EGFR, SPARC, NAV2, SERPINE1, DLG1, FLNB, FLNA, SEPTIN9, PBX3, CACNA2D3, GBE1, SPTBN1, HSP90AB1, MACF1,
TPM3, KCNQ5, ABI3BP, EEF2, DST, MYH9, HDAC9, MSI2, FN1, EFNA5, CALR, MSN, L1CAM, IGFN1, POTEF, ZMIZ1, PLAT, RPS6KA2, NCOR2, RACK1, DSPP, P4HB, AKT3, ANKRD11, FAM219A,
NDRG1, SPIRE1, HNRNPA2B1, AUTS2, BACE2, PLEC, MTR, CD59, KLF7, SIPA1L3, AGAP1, LRRFIP1, GPRC5A, AFF3, PRKAG2, SP3, CEP170, AFDN, BNIP3L, MCL1, NFE2L1, RAB11FIP3, HIVEP2, HUWE1, UAP1,
CENPF, CD109, ITGA3, RUNX1, SUCNR1, VEGFA, PALM2AKAP2, RNF144A, PTPN14, ADARB1, DGKG, FOSL1, MYOF, MAP4K4, ALCAM, CDC42BPA, DIP2C, ASPH, XKR6, FLT1, PIEZO1, ZEB1, ETS1, SAMD4A, CYTH3

Decreased expression (100):
- GAPDH (glyceraldehyde-3-phosphate dehydrogenase)
- TMSB10 (thymosin beta 10)
- HSPA5 (heat shock protein family A (Hsp70) member 5)
- VIM (vimentin)
- HLA-B (major histocompatibility complex, class I, B)
- FBN1 (fibrillin 1)
- MT2A (metallothionein 2A)
- COL1A2 (collagen type I alpha 2 chain)
- LOX (lysyl oxidase)
- COL3A1 (collagen type III alpha 1 chain)
- ANXA2 (annexin A2)
- DCBLD2 (discoidin, CUB and LCCL domain containing 2)
- S100A10 (S100 calcium binding protein A10)
- SQSTM1 (sequestosome 1)
- PTMA (prothymosin alpha)
- HLA-C (major histocompatibility complex, class I, C)
- IFITM3 (interferon induced transmembrane protein 3)
- NAP1L1 (nucleosome assembly protein 1 like 1)
- IFITM1 (interferon induced transmembrane protein 1)
- HSP90B1 (heat shock protein 90 beta family member 1)
- CSTB (cystatin B)
- COL5A2 (collagen type V alpha 2 chain)
- ARL6IP1 (ARL6 interacting reticulophagy regulator 1)
- MARCKS (myristoylated alanine rich protein kinase C substrate)
- OGA (O-GlcNAcase)
- MX2 (MX dynamin like GTPase 2)
- GLIS3 (GLIS family zinc finger 3)
- STAT1 (signal transducer and activator of transcription 1)
- SCD (stearoyl-CoA desaturase)
- CAVIN1 (caveolae associated protein 1)
- ZBTB20 (zinc finger and BTB domain containing 20)
- GPC6 (glypican 6)
- TM4SF1 (transmembrane 4 L six family member 1)
- CALM2 (calmodulin 2)
- THBS2 (thrombospondin 2)
- S100A6 (S100 calcium binding protein A6)
- MEIS2 (Meis homeobox 2)
- IFI16 (interferon gamma inducible protein 16)
- AGPAT3 (1-acylglycerol-3-phosphate O-acyltransferase 3)
- RPS24 (ribosomal protein S24)
- WWTR1 (WW domain containing transcription regulator 1)
- STC1 (stanniocalcin 1)
- TXNIP (thioredoxin interacting protein)
- TPT1 (tumor protein, translationally-controlled 1)
- HLA-E (major histocompatibility complex, class I, E)
- AHNAK (AHNAK nucleoprotein)
- CD44 (CD44 molecule (IN blood group))
- ANKRD10 (ankyrin repeat domain 10)
- PXDN (peroxidasin)
- ARF1 (ARF GTPase 1)
- ACTG1 (actin gamma 1)
- RAD21 (RAD21 cohesin complex component)
- IFIH1 (interferon induced with helicase C domain 1)
- NUFIP2 (nuclear FMR1 interacting protein 2)
- H3-3B (H3.3 histone B)
- RAI14 (retinoic acid induced 14)
- RRBP1 (ribosome binding protein 1)
- NHS (NHS actin remodeling regulator)
- RHOBTB3 (Rho related BTB domain containing 3)
- MYL12A (myosin light chain 12A)
- RSAD2 (radical S-adenosyl methionine domain containing 2)
- RPL28 (ribosomal protein L28)
- SLC38A1 (solute carrier family 38 member 1)
- NPR2 (natriuretic peptide receptor 2)
- SDC4 (syndecan 4)
- ARPC2 (actin related protein 2/3 complex subunit 2)
- DPYSL3 (dihydropyrimidinase like 3)
- KIFAP3 (kinesin associated protein 3)
- ASH1L (ASH1 like histone lysine methyltransferase)
- NUCKS1 (nuclear casein kinase and cyclin dependent kinase substrate 1)
- NF1 (neurofibromin 1)
- RTN4 (reticulon 4)
- AP3B1 (adaptor related protein complex 3 subunit beta 1)
- EPAS1 (endothelial PAS domain protein 1)
- PLAUR (plasminogen activator, urokinase receptor)
- IFI6 (interferon alpha inducible protein 6)
- HSPB1 (heat shock protein family B (small) member 1)
- LMAN1 (lectin, mannose binding 1)
- EIF1 (eukaryotic translation initiation factor 1)
- GLG1 (golgi glycoprotein 1)
- P4HA2 (prolyl 4-hydroxylase subunit alpha 2)
- KDM3A (lysine demethylase 3A)
- AP2B1 (adaptor related protein complex 2 subunit beta 1)
- ARL4C (ARF like GTPase 4C)
- CKAP4 (cytoskeleton associated protein 4)
- ERRFI1 (ERBB receptor feedback inhibitor 1)
- MPZL1 (myelin protein zero like 1)
- TMEM263 (transmembrane protein 263)
- PCNP (PEST proteolytic signal containing nuclear protein)
- CALM1 (calmodulin 1)
- GNAS (GNAS complex locus)
- LMNA (lamin A/C)
- TMSB4X (thymosin beta 4 X-linked)
- MT1X (metallothionein 1X)
- CCND1 (cyclin D1)
- PSD3 (pleckstrin and Sec7 domain containing 3)
- EIF4A1 (eukaryotic translation initiation factor 4A1)
- UBC (ubiquitin C)
- PLSCR1 (phospholipid scramblase 1)
- NKTR (natural killer cell triggering receptor)
